methylergometrine
Homo sapiens, DSigDB

Evidence: expression signature from Connectivity Map microarrays

Down in HL60 cells (168):
ABCE1, ADGRA2, AGPAT5, AIMP2, AKAP1, ASNS, ATF5, BCAT1, BCL11A, BCL2, BOP1, C8orf33, CA2, CCDC85B, CCDC86, CCL3, CCL3L1, CCL3L3, CCND2, CDC42EP3, CDK4, CHST12, COA4, COQ8A, DDX10,
DDX21, DIMT1, DKC1, DLX2, DNAJA1, EBNA1BP2, EIF2B3, EIF3B, EIF3J, EIF4EBP1, EIF5B, ELOVL6, EMG1, ERLIN1, ESF1, EXOSC7, FAM216A, FAR2, FARSA, FASN, FKBP4, FUT4, FXN, GART, GATA2,
GNL3, GRB10, GSPT1, HDHD5, HEATR1, HGF, HSPA8, HSPH1, HYPK, IFRD2, IFT57, IRF8, KIAA0930, LARP1, LGR4, MAK16, MFNG, MIR3658, MIR664B, MLST8, MRPL24, MRPL3, MRPS12, MRPS17, MRTO4,
MYB, MYC, NAT10, NDUFAF4, NEFH, NIP7, NOC3L, NOLC1, NOP16, NR2F2, OGFOD1, PAICS, PAK1IP1, PALM2AKAP2, PDCD11, PFAS, PFDN2, PFDN6, PFKM, PLXNA1, PNO1, POLR1C, POLR1G, POLR3K, PPAT,
PRMT3, PRMT5, PRTN3, PSAT1, PSMG1, PSTPIP2, PTGER4, PTRH2, PUM3, PUS1, PUS7, PWP2, RBFA, RCL1, REXO2, RIOX2, RPIA, RPP40, RRP15, RRP1B, RRP7A, RUVBL1, SDF2L1, SEH1L, SERBP1,
SLC16A1, SLC19A1, SLC19A2, SLC25A32, SLC29A1, SLC29A2, SLC39A14, SLC7A1, SNAPC4, SNHG17, SNORA56, SNORD14C, SNORD14D, SNORD19B, SNRPD1, SRM, SRSF7, SSB, STOM, SYNCRIP, TASOR2, TERT, TFAM, TFB2M, TIMM13,
TOMM40, TPD52, TRIM14, TSR1, TTC27, TWNK, UBE2J1, UCK2, UTP20, WDR12, WDR3, WDR43, WDR74, WT1, XBP1, YARS1, ZNF593, ZNHIT6

Up in HL60 cells (136):
- FAM13A (family with sequence similarity 13 member A)
- SAMSN1 (SAM domain, SH3 domain and nuclear localization signals 1)
- GALC (galactosylceramidase)
- H1-2 (H1.2 linker histone, cluster member)
- FTH1P5 (ferritin heavy chain 1 pseudogene 5)
- ASAH1 (N-acylsphingosine amidohydrolase 1)
- KIF14 (kinesin family member 14)
- FUCA1 (alpha-L-fucosidase 1)
- ACVR1 (activin A receptor type 1)
- YPEL5 (yippee like 5)
- FLRT2 (fibronectin leucine rich transmembrane protein 2)
- ISG20 (interferon stimulated exonuclease gene 20)
- RBM47 (RNA binding motif protein 47)
- AXL (AXL receptor tyrosine kinase)
- CBLB (Cbl proto-oncogene B)
- DSE (dermatan sulfate epimerase)
- MCTP2 (multiple C2 and transmembrane domain containing 2)
- IER3 (immediate early response 3)
- CCL22 (C-C motif chemokine ligand 22)
- DLGAP5 (DLG associated protein 5)
- ARHGEF40 (Rho guanine nucleotide exchange factor 40)
- CD55 (CD55 molecule (Cromer blood group))
- ID3 (inhibitor of DNA binding 3)
- CCL20 (C-C motif chemokine ligand 20)
- TPM4 (tropomyosin 4)
- AMY1B (amylase alpha 1B)
- ARID5B (AT-rich interaction domain 5B)
- NR4A3 (nuclear receptor subfamily 4 group A member 3)
- TNFRSF21 (TNF receptor superfamily member 21)
- GPR183 (G protein-coupled receptor 183)
- BEX1 (brain expressed X-linked 1)
- CREM (cAMP responsive element modulator)
- WIPI1 (WD repeat domain, phosphoinositide interacting 1)
- KYNU (kynureninase)
- SGK1 (serum/glucocorticoid regulated kinase 1)
- PTPN22 (protein tyrosine phosphatase non-receptor type 22)
- RNASE6 (ribonuclease A family member 6)
- IL1RN (interleukin 1 receptor antagonist)
- MAFB (MAF bZIP transcription factor B)
- DUSP4 (dual specificity phosphatase 4)
- SLA (Src like adaptor)
- TRAF3IP3 (TRAF3 interacting protein 3)
- ARL4C (ARF like GTPase 4C)
- GAS7 (growth arrest specific 7)
- SPTAN1 (spectrin alpha, non-erythrocytic 1)
- SATB1 (SATB homeobox 1)
- HGSNAT (heparan-alpha-glucosaminide N-acetyltransferase)
- KRCC1 (lysine rich coiled-coil 1)
- GNG11 (G protein subunit gamma 11)
- ACTG1P4 (actin gamma 1 pseudogene 4)
- CSGALNACT1 (chondroitin sulfate N-acetylgalactosaminyltransferase 1)
- SLC26A2 (solute carrier family 26 member 2)
- TMT1A (thiol methyltransferase 1A)
- NT5E (5'-nucleotidase ecto)
- PPP1R16B (protein phosphatase 1 regulatory subunit 16B)
- ADARB1 (adenosine deaminase RNA specific B1)
- CTSK (cathepsin K)
- ANXA1 (annexin A1)
- FOXN3 (forkhead box N3)
- CASP1 (caspase 1)
- IL24 (interleukin 24)
- CYP1B1 (cytochrome P450 family 1 subfamily B member 1)
- DOCK4 (dedicator of cytokinesis 4)
- GABARAPL1 (GABA type A receptor associated protein like 1)
- CACNA2D3 (calcium voltage-gated channel auxiliary subunit alpha2delta 3)
- AMY2B (amylase alpha 2B)
- SMPDL3A (sphingomyelin phosphodiesterase acid like 3A)
- LIMS1 (LIM zinc finger domain containing 1)
- JOSD1 (Josephin domain containing 1)
- SLC16A10 (solute carrier family 16 member 10)
- IDS (iduronate 2-sulfatase)
- ANXA2 (annexin A2)
- NQO2 (N-ribosyldihydronicotinamide:quinone dehydrogenase 2)
- PTPRC (protein tyrosine phosphatase receptor type C)
- SKIL (SKI like proto-oncogene)
- CD38 (CD38 molecule)
- CEL (carboxyl ester lipase)
- SEL1L3 (SEL1L family member 3)
- CD58 (CD58 molecule)
- H2BC12 (H2B clustered histone 12)
- PDE4B (phosphodiesterase 4B)
- DNAH17 (dynein axonemal heavy chain 17)
- ID2 (inhibitor of DNA binding 2)
- ATXN1 (ataxin 1)
- AMZ2 (archaelysin family metallopeptidase 2)
- SAT1 (spermidine/spermine N1-acetyltransferase 1)
- POLI (DNA polymerase iota)
- IL10RA (interleukin 10 receptor subunit alpha)
- PLSCR1 (phospholipid scramblase 1)
- CHN2 (chimerin 2)
- LOC100506718
- FTH1 (ferritin heavy chain 1)
- PLPP1 (phospholipid phosphatase 1)
- MALT1 (MALT1 paracaspase)
- H2BC12L (H2B clustered histone 12 like)
- CTSB (cathepsin B)
- SERPINB1 (serpin family B member 1)
- PLCB1 (phospholipase C beta 1)
- GAB2 (GRB2 associated binding protein 2)
- GLIPR1 (GLI pathogenesis related 1)
- EPB41L3 (erythrocyte membrane protein band 4.1 like 3)
- H2AC6 (H2A clustered histone 6)
- MX2 (MX dynamin like GTPase 2)
- THEMIS2 (thymocyte selection associated family member 2)
- SDC2 (syndecan 2)
- LPXN (leupaxin)
- CPNE3 (copine 3)
- AMY1A (amylase alpha 1A)
- ZMIZ1 (zinc finger MIZ-type containing 1)
- BTG1 (BTG anti-proliferation factor 1)
- GNLY (granulysin)
- TIMP1 (TIMP metallopeptidase inhibitor 1)
- AMY2A (amylase alpha 2A)
- ZFYVE16 (zinc finger FYVE-type containing 16)
- AKAP13 (A-kinase anchoring protein 13)
- HMGB3 (high mobility group box 3)
- H2BC5 (H2B clustered histone 5)
- PRKAR1A (protein kinase cAMP-dependent type I regulatory subunit alpha)
- TYROBP (transmembrane immune signaling adaptor TYROBP)
- RAB31 (RAB31, member RAS oncogene family)
- VCAN (versican)
- OLR1 (oxidized low density lipoprotein receptor 1)
- CCNG2 (cyclin G2)
- PHLDA1 (pleckstrin homology like domain family A member 1)
- AMY1C (amylase alpha 1C)
- HPSE (heparanase)
- ADD3 (adducin 3)
- GABARAPL3 (GABA type A receptor associated protein like 3 (pseudogene))
- PECAM1 (platelet and endothelial cell adhesion molecule 1)
- ICAM4 (intercellular adhesion molecule 4 (Landsteiner-Wiener blood group))
- NR4A2 (nuclear receptor subfamily 4 group A member 2)
- THBS1 (thrombospondin 1)
- PACSIN2 (protein kinase C and casein kinase substrate in neurons 2)
- ABCA1 (ATP binding cassette subfamily A member 1)
- TREM1 (triggering receptor expressed on myeloid cells 1)
- CD86 (CD86 molecule)

Down in PC3 cells (46):
APLP2, YWHAE, SPAG9, TAF9B, DNAJB6, GDI2, NOTCH2, MET, PRKDC, PPIE, CANX, XPO7, FNTB, PHLDA1, CLIC4, TMEM135, PALM2AKAP2, SHMT2, SRPK1, MAT2A, CHURC1-FNTB, SRGN, ILF3, TAB2, UBA6,
EIF2S3, SENP2, EXOC5, ATP6V1A, UBTF, FCF1, KRIT1, PHTF2, EPB41L3, UBE4B, GLUL, SPTLC1, SLC16A1, TMED2, MTMR1, ATRX, CLIP1, DDX3X, CDV3, APP, SEC23A

Up in PC3 cells (7):
SF1, RPL38, EEF1D, RPLP2, RPS11, RPL14, TCF3
